Organism: Mus musculus
Source: Enrichr library RNAseq Automatic GEO Signatures Mouse
Set type: genes differentially expressed between conditions of a GEO RNA-seq study

Up-regulated or higher (250):
2810408A11Rik, 4930579G24Rik, 9030612E09Rik, A930004D18Rik, Acly, Acp1, Actr3b, Amer1, Ammecr1, Ankib1, Ankrd1, Anp32a, Anxa5, Apoo-ps, Arfip1, Arhgap28, Arl4c, Aspg, Atg3, Avl9, Bach1, Bahcc1, Bbx, BC031181, Bcr,
Bicc1, Bmp4, Brix1, Brms1l, C1d, Camk2n1, Card10, Casd1, Cat, Ccdc6, Ccn5, Ccne1, Ccnf, Cdkn1c, Cdkn2b, Chd3, Cilk1, Clasp1, Cnn1, Cnot10, Cog6, Col7a1, Csf3, Cwc27, Cyp26b1,
Dcbld1, Ddah1, Ddx21, Ddx23, Ddx3x, Cit, Dlc1, Dnajb14, Echdc1, Edem1, Edrf1, Eif4e3, Eif5a2, Emd, Eme1, Epas1, Epop, Ets1, Exoc2, Fam114a2, Fam185a, Fbxo16, Fem1b, Fem1c, Fhl1,
Fmo1, Fnbp1l, Foxc1, Foxn3, Fundc2b, Glul, Gm10146, Gm10163, Gm10662, Gm12254, Gm14279, Gm14416, Gm21596, Gm28036, Gm43028, Gm45234, Gm4991, Gm5113, Gm5518, Gm5891, Gm5937, Gm6136, Gm6161, Gm7332, Gm9027,
Gm9755, Gng2, Gnl3l, Golga3, Gpr107, H2az2, Hadh, Hes1, Hey1, Hltf, Hmgb1, Hmgb3, Hoxd11, Hr, Hrc, Hspa2, Idh1, Ier5l, Iffo2, Il2rg, Ippk, Irf2bpl, Kat14, Kctd11, Kdm1a,
Klf13, Lamp1, Leprot, Lgalsl, Lin7c, Lipa, Lyz2, Macroh2a1, Map2k6, Map9, Mapk6, Mapre1, Matcap1, Meis2, Mettl6, Mical1, Mllt1, Mllt6, Msrb3, Mtfr1, N4bp2, Nacc2, Nedd9, Nelfb, Nnat,
Nolc1, Nrarp, Nsun4, Nuak2, Nucks1, Nudt3, Otud6b, Pakap, Pan3, Pcgf3, Pde8b, Peds1, Plekha1, Plekha8, Plekhh2, Polr2a, Polr2h, Polr3f, Pou2f1, Ppcs, Ppih, Ppp1cc, Ppp1ccb, Ppt2, Preb,
Pstpip2, Pycr3, Rab5a, Rbmx, Rin2, Ripk4, Rnf11, Rnf4, Rpl23a-ps2, Rpl39, Rps15a-ps6, Rps18-ps6, Rps6ka6, Scx, Sdad1, Sec61g, Selenok, Septin11, Sertad4, Sfn, Sfxn3, Spp1, Sim2, Sinhcaf, Six2,
Skida1, Skp2, Slc35a3, Smim13, Smurf1, Snrnp40, Srbd1, Srd5a1, Srl, Srsf3-ps, Ss18l2, Taf13, Taf8, Tanc1, Tbcc, Tbl1xr1, Tdg, Tgfb2, Tm2d3, Tmcc3, Tmem170b, Tpm1, Trim46, Trir, Trmt10a,
Trmt6, Tuba1a, Tubb2b, Ube2d2a, Ube2v2, Uhmk1, Ung, Uqcrh, Usp1, Usp22, Usp46, Vamp7, Yeats4, Ythdf1, Zc4h2, Zdhhc18, Zdhhc7, Zfp266, Zfp275, Zfp282, Zfp536, Zfp61, Zfp618, Zfp740, Zmym2

Down-regulated or lower (250):
Rsad2, Cerkl, Cox6b2, H2-Q4, Lancl3, Plxdc1, Lrrc4c, Mfap5, P2ry2, H2-Q5, Tor3a, Mmd, Ca13, Mmp28, 3425401B19Rik, Naaladl2, Vegfa, Nipal1, Hdac9, Rarres1, Hmcn2, Chst11, Sncg, Pdpn, Ppl,
Etv5, Fyb2, Limk1, Cpq, Cbx3-ps6, Abca1, Sgpp1, Ptprn, Synpr, AI607873, S100a16, Sv2b, Cenpv, Pctp, Gvin-ps4, Rhobtb1, Sp140l1, Ms4a4d, Lamc2, Fst, Orai2, Fuca2, Pyroxd2, Mpzl2, Gfpt2,
Gnpda1, H2-Q2, Dusp10, Hexa, Sord, Pcdh20, Il6, H2-Q7, Gm10273, Grm7, Oas2, Sned1, H2-D1, Ccl2, Pnp2, Il6ra, Havcr2, Syt4, Sqor, Mapk13, C2, Gm6650, Il15ra, Ggta1, Cxcl5,
Ptpn4, Slc30a4, Rdh14, Pbp2, Unc13d, Ncoa4-ps, Nptx2, Gm6806, Ifi27, Fgfr4, Arhgap36, Rtn4r, Serping1, Tgm2, Plekha4, Sema6b, Vcam1, Spry2, Ereg, Steap2, Cyth4, Gm5559, Shfl, Csgalnact2, Gfra1,
Elfn1, Entpd1, Rfng, Spta1, Atosa, Adam8, Slfn5, Tmem176a, Fgl2, Arrdc4, Oaf, Dusp9, Gm6166, Tnfrsf23, Orai1, Flt4, Phf11b, Chac1, Nmnat3, Nr1h3, Vegfd, Gsto2, Steap1, Naglu, Bace2,
Nqo1, Gda, Phlpp2, Mapkapk3, Ccl5, Eda2r, Srxn1, Slc2a13, Dglucy, Blvrb, Serpinb2, B2m, Cdsn, Mtcl1, Naaa, Eno2, Hmox1, Lgr6, Penk, Lrrc32, Kcna4, Asah2, Tmem54, Cln6, Il27ra,
Ang2, Abca8b, Deptor, Mmp19, Il13ra1, H2-K1, Ccdc85a, Gprc5b, Gjb4, Gm2a, Renbp, Pde1a, Tmem179, GM21958, Crispld1, Slc9a7, Gm10076, Shisa5, Naip2, Miso1, Tinagl1, H2-Q6, Itgb7, Naip6, Gm15383,
BC022687, Ly6c1, Helz2, Sema4b, Robo2, Casp4, Klf4, Slc22a21, Cfb, Clic5, Cpn1, Gm27149, Fosl1, Lrp13, Crisp2, Nkain4, Slc6a17, Tmem176b, Prkn, Gm8603, Aplp1, Il33, Kif21a, Tmem200a, Pnpla7,
Malrd1, Lgals3bp, Raet1d, Ccl7, Vat1l, Tspan11, GM20390, Tnrc6c, Bcl2l15, Tfeb, Adamtsl5, C3, Rgs10, Slc60a2-ps2, Selp, Gcnt1, Prn, Ly6a, Txnip, Ctxnd1, Nlrc3, Nxpe4, Scarb1, Pcdh7, Slc27a1,
Tgfbr3, Fgfr3, Klk10, Lynx1, Tbc1d2, Tnfrsf1b, Gldn, Tap1, Lmbr1, 2510009E07Rik, Tnxb, C3ar1, Olr1, Dhrs9, Prune2, Pam, Kitl, Slc6a8, Rtraf-ps, Kcnab2, Calcrl, Gch1, Plac8, Gm6741, Ppp1r13b

Set: Combinatorial Codes Repetitive Elements GSE66438 1
Study: GSE66438
